MCF7 OFLOXACIN 1ΜM 24H
Homo sapiens, Enrichr library Sciplex Drug Perturbation Signatures 2025

Set type: genes differentially expressed after treatment with a drug or compound
Resource: https://jaspar.elixir.no/

Up-regulated or higher (497):
ABHD12, ABL1, ACOX1, ACTN1, ACTR2, AFDN, AKT2, ALCAM, ALG8, ANKRD13D, ANKRD52, ANKS1B, ARFGEF1, ARHGAP24, ARHGAP5, ARHGEF28, ARID2, ARID4B, ARID5B, ARIH1, ARMH3, ATF7IP2, ATOSA, ATP6V1D, ATRAID,
ATRNL1, B3GALNT2, BACE1, BACE2, BCAP31, BCKDHB, BLM, BLTP2, BRAF, BRD3, BRK1, BTBD9, CALM1, CAMK2G, CAMSAP1, CARHSP1, CASK, CCAR1, CCDC146, CCDC47, CCNB1IP1, CCNI, CD63, CD9, CDC37,
CDC42BPA, CDK13, CDPF1, CENPK, CEP192, CERS2, CERT1, CHCHD3, CHD8, CHEK2, CHMP2A, CHMP4B, CHPF, CKAP4, CKAP5, CLASRP, CLTC, CLU, CMBL, CNKSR3, CNNM2, COIL, COL12A1, COMMD1, COP1,
COPE, COX6B1, CPA6, CPM, CREBBP, CRK, CRYBG1, CSAD, CST3, CTNNA3, CTNND2, CUEDC1, CUL4A, CWF19L1, CYB5R1, CYB5R3, DCAF10, DCAF5, DCAF7, DCLRE1C, DENND1A, DEPDC5, DHCR24, DHCR7, DHX15,
DIAPH1, DIAPH2, DIAPH3, DIS3L2, DMWD, DNAJB6, DNASE1, DNM1L, DNM2, DNMBP, DOCK1, DPP7, DPY30, DRAM1, EEF1A2, EEIG1, EIF2B2, ELK4, ELOF1, ELOVL2, ERBB4, ERCC3, ERCC6, ERG28, ERO1A,
ESR1, FAM107B, FAM168A, FAM193A, FAM222B, FBP1, FBXW11, FHIT, FKBP4, FLNB, FNIP2, FOXJ3, FRMD5, FRYL, GALNS, GAN, GATA3, GDE1, GIPC1, GLG1, GLTP, GNA11, GNA13, GNAI2, GNAS,
GNB2, GNGT1, GNPTAB, GPATCH2L, GPC6, GPHN, GPR137, GPR137C, GPRC5A, GREB1L, GRHL2, GRINA, GSPT1, HACD1, HARS1, HECTD4, HELZ, HIPK3, HM13, HMCN1, HNRNPK, HOMER1, HOOK2, HSP90AA1, HSPB1,
HSPD1, HUWE1, IDE, IER5L, INSIG1, INTS3, INTS6, IPO7, IRS1, ISOC1, ITSN1, JAK1, JTB, KANK2, KANSL1, KCTD20, KDM5A, KIAA1671, KIF13A, KIF21A, KLF6, KLHDC10, KLHL22, KLHL24, KMT5B,
KPNA6, KRT18, KRT19, KRT8, KTN1, LARGE1, LARP4B, LDLRAD4, LEPROT, LGALS12, LGALS3, LITAF, LMBR1, LOC112694756, LPCAT1, LRCH1, LRRC20, LSM4, LTBP1, LURAP1L, MACROD2, MAN1A2, MAN1B1, MAN2A1, MAP2K1,
MAP3K2, MAPK9, MARCHF7, MARK2, MAST4, MAVS, MBOAT1, MBOAT7, MBTD1, MECOM, MED27, MEIS3, MKRN1, MPRIP, MRPL48, MRPL52, MRPS25, MRTFB, MSI2, MUSK, MYH14, MYH9, MYT1, NAA25, NAA38,
NAA40, NBEA, NCOA3, NDUFB2, NEDD1, NEMP1, NEO1, NFAT5, NFE2L1, NHERF1, NHS, NKAP, NME4, NONO, NPC1, NQO2, NRG3, NSD2, NUCKS1, NUP58, NUSAP1, NXNL2, ORAI2, OSGIN2, P4HB,
PACS1, PAIP2, PBRM1, PCBP2, PCDHB16, PCNX1, PCSK2, PGAP1, PGAP6, PHF12, PHF20, PHYKPL, PI4KA, PIK3C2A, PIP5K1A, PKM, PLCH1, PLEKHA7, PLXDC2, PLXND1, POLDIP3, POTEF, PPA2, PPM1D, PPP1R2,
PPP1R9A, PPP4R3A, PPP6R1, PRKAR1A, PRKCA, PRKCE, PRKCH, PRKCSH, PRKG1, PSD4, PSMA7, PSMB4, PSMB5, PSMD2, PSMD4, PTOV1, PTPN21, PTPRG, PUDP, PUM1, PURA, PXDN, QRICH1, R3HCC1L, R3HDM2,
RAB11FIP3, RAB1A, RAB3GAP1, RAB5A, RAB8A, RABEP1, RABGAP1, RAD51B, RAD9A, RALGAPA1, RAP1A, RAPH1, RARS1, RASSF8, RB1, RBL2, RBM6, RBMX, REEP3, REV3L, RGS6, RHOD, RHPN2, RILPL1, RNF115,
ROBO1, RPP38, RPS11, RPS13, RPS16, RPS19, RPS5, RPS6KB1, RTF2, RTN3, SAMD12, SAMD4A, SCAF8, SCAP, SCD, SCFD1, SCUBE2, SDCCAG8, SDF4, SEC13, SEH1L, SENP5, SEPHS1, SERPINA3, SETD5,
SFTPA2, SFXN1, SFXN2, SHTN1, SIKE1, SLA2, SLC20A2, SLC2A6, SLC30A5, SLC38A2, SLC39A6, SLC9A1, SLCO3A1, SLIT3, SMYD3, SNX19, SNX3, SNX5, SORT1, SOX4, SPAG1, SPATS2, SPSB1, SPTSSB, SRFBP1,
SRPK1, SS18, SSR2, ST14, STARD10, STC2, STK40, SUGP2, SUPT3H, SUPT5H, SUPT6H, SYNGR2, TANC2, TAOK3, TAPT1, TBC1D5, TEAD2, TGFB1, TGFB2, THSD4, TIAL1, TIAM1, TIMP1, TM9SF3, TMCC1,
TMED8, TMEM120B, TMEM178B, TMEM64, TMPRSS4, TMX1, TNRC18, TNRC6A, TNRC6C, TPR, TRAFD1, TRAPPC9, TRERF1, TRIM33, TRIM37, TRPC4AP, TSC22D2, TTC6, TTLL10, TUBB, TYW1B, UBA52, UBAP2, UBC, UBE2H,
UBE2K, UBE2M, UBQLN1, UBR4, UBR5, UGDH, UNKL, USP32, USP34, USP42, USP48, VAPB, VAV3, VEPH1, VGLL4, VMP1, VPS13D, VPS39, VPS72, WASF2, WDR44, WDR70, WHRN, WNK1, WWOX,
WWP1, XBP1, XRCC1, YME1L1, YTHDC1, YTHDF1, YWHAB, YWHAQ, ZDHHC20, ZDHHC3, ZFAND3, ZFYVE9, ZHX3, ZMAT2, ZMIZ1, ZMPSTE24, ZMYM5, ZMYND11, ZNF346, ZNF654, ZNF789, ZNHIT1

Down-regulated or lower (499):
ASAP2, VPS54, UBTF, RPS2, VPS13B, PLXNA4, RPL35A, RALY, KIF4A, GTF2F1, PDXK, RPL12, ELF2, ERBB3, EBAG9, GALNT10, COX6C, SKA2, TENM3, FARS2, PRR11, LRIG1, PRC1, TBL1X, KANTR,
BCL2, NTN1, AGR2, SLC7A1, RNF150, RPL4, TUBA1B, LRP1B, YWHAZ, SLC39A11, PCBD2, PBX1, TET2, SPIRE2, B4GALT1, TPM4, ANK3, LSM14A, TCF7L2, CEP128, KCNK1, SRRM2, HSP90B1, TRRAP, SRGAP1,
BDP1, PAWR, SHANK2, DNAJA1, ZNF609, RBBP7, CENPF, DEK, NIPAL2, EMP2, EP300, BMPR2, KMT2A, ZZZ3, LLGL2, CLSTN2, BMP7, METTL15, WDPCP, SCCPDH, SBNO1, RPLP2, PRKCZ, SEPTIN9, SEC22A,
COX8A, ACTG1, UBE2D3, SPAG9, ATAD2B, TCF12, AOPEP, ZNF217, AREG, TMSB4X, XPO1, ACBD6, PIK3CB, SNX6, TEAD1, U2SURP, MAP4K3, GALNT11, ST3GAL3, MLH3, WARS1, RPS18, NAV1, PTPRK, UACA,
HLCS, RPL21, KDM4C, RSL24D1, EVL, NDUFAF6, CAPN7, ABR, NCAPD2, LRRC58, TCERG1, SPPL2A, TRIM56, SPG11, MAPK1IP1L, SP100, GOLGB1, YLPM1, KCTD13, HSF1, CAPZB, CHD6, HS3ST3A1, RPS28, PDE4D,
CEMIP2, RUNX1, ABCA12, SUMF1, DSPP, ARHGAP11B, SCD5, BAZ1A, RBM47, ACSL3, MECP2, PUS7, FREM2, EPB41L2, PEAK1, SULF2, CANX, POLK, ENSA, RSF1, ATP9A, RPS15, NSMCE2, PPP2R5E, TTC19,
NRIP1, TGOLN2, LMCD1, MLLT10, TPT1, IL17RA, GAPDH, AURKA, RNF19A, UGGT2, RCOR1, TRPS1, AQR, PRDM4, SYT1, DDX6, FBXL20, SUMF2, IGF1R, TPX2, KYNU, HIF1A, ATL2, UBE2E2, MYO10,
PFN1, PTPN3, RPS23, POM121C, APOD, RPS4X, SLC7A2, NCKAP5, THOC2, RAB11FIP1, SLC12A9, SNRPD3, RPL32, PARD3, SLC1A5, MARCKSL1, RNASEH1, RPL8, TPM3, PRRC2B, ARHGAP32, DIP2B, RASA2, PIK3R1, GRB2,
STRN3, SYTL2, MPP7, RAB14, SYNE2, HECTD1, RPS6, KIF20B, MAML3, CC2D1A, TMSB10, TEX10, ANKLE2, IFT43, ESRP1, ENO1, RPL37, RABGAP1L, SERF2, MKI67, APPBP2, PHACTR4, CACUL1, FAU, NCOR1,
LRRFIP1, G2E3, SRGAP2, THEM4, BAG1, TRIM25, DNAJB1, SENP6, ADGRG6, SGMS1, BCAS4, SUGT1, DHRS7B, SUSD4, NRP1, PKN2, PABPC1, FNBP4, GCN1, S100A14, VRK1, GTF2I, SPTBN1, MED13, POLR2A,
INPP4B, GFRA1, CAMK1D, NHP2, SIK3, UBE3A, EIF4B, CREB1, TACC3, RPS6KA5, RPL7L1, ODR4, SACK1B, QSER1, CSTF3, RPS7, FAM168B, CALCR, TMEM150C, PARD6B, DARS1, SLC9A2, TAGLN2, MREG, ASPM,
GLE1, GLO1, AKAP13, FBXO11, TFF1, ACACA, GNAQ, AUTS2, SIL1, TMPO, H1-10, CALR, RPL3, MYO5C, RPL10A, SLTM, NSD1, KDM2A, TUBB6, RPS24, OSBPL10, RPLP1, RAB2A, DHTKD1, SAPCD2,
CDC14A, GNB1, SLX4IP, ABCC1, ZFC3H1, RLIM, CUX1, YEATS2, RPL23, NR2F2, XPO6, RPL27A, LONRF2, TMED10, NCOR2, PCSK6, NAA15, STK39, EPS15, VCL, MAP4, SLC39A9, RPL7A, PLEKHA5, EIF2A,
RPL14, KDM5B, SIPA1L3, PICALM, RPL13A, SKIC3, MTCL2, E2F3, EIF3I, CASZ1, FOXP1, UBE2B, CHKA, ADPGK, PPM1H, PLEKHA6, DHDDS, TUBGCP5, RPL18, DDX5, BPTF, WWP2, SDK1, AGO2, RYBP,
TOP2B, SPIDR, PCED1B, MUC16, AGAP1, BICDL1, IQGAP1, PPP1R12A, ZFHX3, PNKD, RNF169, H3-3B, SHISA9, CD81, STAG2, MRPL13, TNRC6B, GREB1, AGO3, RPL27, ATP2B1, EPN2, ZMYND8, TOR1AIP2, MKLN1,
GTF2IRD1, FOXO3, MALRD1, SON, RPL38, ITGA2, ANXA2, SND1, MYO1D, FBXW7, REEP5, DNM1, SIN3A, DSTYK, TP53BP2, PHIP, HDGFL3, TASOR2, KMT2E, CACNA1C, ADNP, SELENOS, PIGT, CNOT2, PTPRF,
FANCA, ATP2C2, HNRNPF, NEBL, TUG1, TMEM245, RPL11, PPP1R13L, SLC6A4, ITGB4, DSCAM, ERCC1, MYO16, SINHCAF, TMOD3, RBM3, RPS21, NRCAM, ARID1B, EIF1, HIBADH, APBB2, RPL6, GINM1, BCAS1,
TSC22D1, SLC25A13, SMIM44, PPP6R2, RPL30, JMJD1C, CELSR2, ADCY9, SGCG, HLA-E, FKBP8, CTSD, PPHLN1, MPHOSPH9, ATXN1, EPCAM, RPL36A, NFATC2IP, RAB10, SEMA3C, RPL15, USP6NL, PLCB1, AHNAK, HDLBP,
ATXN7L1, RBM12B, H2AJ, ATP8B1, ABHD2, PIEZO1, DPH6, CCNF, PPP1R21, CALM2, RPS8, ITGB1, EEF1B2, SRGAP2B, SERPINA2, ATAD2, CENPE, RPS17, RBM25, AK1, ARHGEF10L, TASP1, MYO9A, LDLR, TASOR,
PSMD14, CHD4, UBR2, SLC38A1, CPT1A, LSG1, RNGTT, PLEC, AGPAT3, RACK1, CYB561, EFCAB14, ZNRF1, ATXN7L3B, ATP5F1E, NQO1, JUP, PITPNC1, ZNF638, NT5C2, RPS3, MED13L, PPP2R5C, BRIP1
